CPC009 PC3 24H-BRD-K38625260-10.0
Homo sapiens, Enrichr library LINCS L1000 Chem Pert

Set type: genes differentially expressed after treatment with a drug or compound
Resource: https://clue.io/

Up-regulated or higher (27):
- GNL3L (G protein nucleolar 3 like)
- ZNHIT1 (zinc finger HIT-type containing 1)
- RBM6 (RNA binding motif protein 6)
- TMEM97 (transmembrane protein 97)
- ZNF93 (zinc finger protein 93)
- WSB2 (WD repeat and SOCS box containing 2)
- CASP6 (caspase 6)
- MAPKBP1 (mitogen-activated protein kinase binding protein 1)
- C1QB (complement C1q B chain)
- TEX41 (testis expressed 41)
- EI24 (EI24 autophagy associated transmembrane protein)
- APOE (apolipoprotein E)
- KCNJ12 (potassium inwardly rectifying channel subfamily J member 12)
- CACNG5 (calcium voltage-gated channel auxiliary subunit gamma 5)
- LEPR (leptin receptor)
- CACNG4 (calcium voltage-gated channel auxiliary subunit gamma 4)
- POU5F1P4 (POU class 5 homeobox 1 pseudogene 4)
- RAD50 (RAD50 double strand break repair protein)
- ZRSR2 (zinc finger CCCH-type, RNA binding motif and serine/arginine rich 2)
- ATXN1 (ataxin 1)
- CEP170 (centrosomal protein 170)
- ITCH (itchy E3 ubiquitin protein ligase)
- PTPN21 (protein tyrosine phosphatase non-receptor type 21)
- PLEKHH3 (pleckstrin homology, MyTH4 and FERM domain containing H3)
- ADCYAP1 (adenylate cyclase activating polypeptide 1)
- ZNF862 (zinc finger protein 862)
- WNT7A (Wnt family member 7A)

Down-regulated or lower (23):
GJB5 XK KIAA0753 INTS3 GAPDH GHR RFX5 DNASE2 FIS1 HFE PARD3 MPP3 RETREG2 ASS1 APEH RAB27A FBXO11 GTF2A2 CAPRIN2 NRIP3 ATXN7L1 NAV2 SLC5A6
